Set: CBFA2T2 KH2 embryonic stem cells Knockout GSE71674
Species: Mus musculus
Database: Enrichr library RNA-Seq Disease Gene and Drug Signatures from GEO
Study: GSE71674
Set type: genes differentially expressed between conditions of a GEO RNA-seq study
Resource: http://www.ncbi.nlm.nih.gov/geo/

Up-regulated or higher (496):
Serpine1, Alpl, Igfbp3, Dnajb1, Mme, Eef1a1, Nsd2, Rpl22, Apc, Rplp0, Ddx3y, Smchd1, Rps28, Lefty1, Slc38a4, Rps27, Tagln, Igf2, Triobp, Fdps, Smg1, Mtch1, Tpt1, Rbbp7, Gsk3b,
Lamp1, Nes, Fau, Fbln2, Ptk7, Coro1b, Pdia6, Psap, Ctnnd1, Nectin2, Gm13456, Mest, Rpl23a, Tfrc, Kmt2e, Gm10275, Ctsa, Rhob, Cul4b, Cat, Fos, Sqstm1, Abcc1, Gm8730, Uba52,
Lima1, Scd2, Gm8355, Elf3, Canx, Eif3a, Tln1, Slc2a3, Arid3a, Iqgap1, Larp4b, Slc38a6, Fryl, Rbms1, Apaf1, Gapdh, Klf7, Vps35, Insig1, Rpl3, Lox, Apoe, Ptprs, Stk38, Dstn,
Mtpn, Ldlr, Ddit4, Tm9sf4, Asah1, Tfcp2l1, Col4a2, Bach1, Rpl26, Sgpl1, Maged1, Rpl6, Npc2, Rpl4, Ap3b2, Sfn, Lpp, Impact, Ssh1, Ldha, Rpl10a, Rnpep, Thbs1, Cldn6, Pgm2,
Pls3, Baz2b, Rps18, 2900026A02Rik, Arl4c, Rab11fip1, Rpl17, Dync1h1, Efnb1, Akap12, Csrp1, Spg11, Eif2s3y, Rps3a1, Slc39a1, Ftl1, Rpl14, Mbnl2, Add1, Hjurp, Cyp51, Slc16a3, Hmgcs1, P4hb, Ctsl,
Cox7a2l, Tead2, Hook3, Zfp704, Rps25, Cul7, Gns, Eef2, Taok3, Dnm1l, Egln1, Peg3, Ldhb, Grn, Palld, Donson, Map1lc3b, Rps23, Mid1, Mt2, Dst, Actn1, Flii, Plekhf2, Kazn,
Rps3, Hip1, Prrc2b, Cdkn1a, Cited2, Pltp, Erdr1x, Bcl9l, Plp2, Zfhx3, Cenpe, Fosl2, Ist1, Tle3, Ogdhl, Rps24, Rps4x, Nanog, Sptan1, Rps19, Fnip1, Rps23-ps1, Rhoa, Fgfr1, Rps6,
Rpl13a, Frem2, Rpl35a, Lefty2, Fem1b, Galnt1, Eif4g3, Plekha2, Ctdsp2, Cltc, Hes1, Glipr2, Ddb1, Gpi1, Gdi1, Mib1, Tpi1, Tsc22d1, Tra2a, Cnn2, Atp6v1b2, Arpc5, Pdlim7, Ankrd12, Morf4l2,
Ttc3, Zmynd8, Prdm14, Gnai2, Myl6, Ptpn14, Pgk1, Egr1, Timp3, Myh13, mt-Co1, Ahnak, Rpl5, Ctsd, Bsg, Rps5, Gpx4, Eif4a2, Btg2, Rpl10, Hnrnph1, Ilk, Rps9, Ctsb, Hnrnpa2b1,
Rps21, Ppp2r2c, Amotl1, Egr2, Mef2d, Actg1, Sparc, Aldoa, Rpl12, Eef1g, Gnas, S100a10, Rplp1, Krt8, Radil, Tead1, Ifitm1, Cpeb1, B4galt6, Myl9, Col5a1, Rpl27a, Cnn1, Miga1, Grsf1,
Krt18, Tbrg1, Pitx2, Dusp1, Vcl, mt-Co3, Rpl30, Anxa2, Hs6st1, Nrcam, S100a11, Podxl, Rps27a, Dsg2, Ralgds, Klhl13, Pdcd6ip, Klf6, Tmed2, Dppa5a, Cald1, Rpl37rt, Acsl3, Scd1,
Sin3b, Arrb1, Gm15427, Pdpn, Tfap2c, Nfkb2, Mroh1, Megf8, Plxnb2, Rps26, Lamp2, Notch3, Alg13, Hmgxb4, Atp5pb, Uty, Dnah8, Mknk2, Rps10, Epcam, Soat1, Kif1a, Prom1, Eno1, Hspg2,
Trpm7, Ero1a, Rpl23, Ddx17, P4ha1, Rtn3, Rps7-ps3, Rpsa, Clic1, Ccn1, Col12a1, Col1a2, Peg10, Ccn2, Cpt1a, Rpl7, Lgals1, Tbl1x, Jund, Pip4k2c, Rpl37a, Mtss2, Fosb, Notch2, Flnb,
Rpl36, Galnt7, Trim67, Utp14b, Agrn, Ccni, Eef1b2, Anln, Eif4b, Atp6v1g1, Igfbp2, Hmgcr, Nrk, Calu, Krt19, Rpl31, Uap1l1, Cnn3, Cldn4, Tram1, Fkbp9, Gse1, Hexa, Cap1, Col4a1,
Rpl28, Rpl13, Rpl19, Rps12, Qki, Ckb, Grina, Copa, Acta1, Trp53inp1, Plagl1, Sh3pxd2a, Serpinh1, Acta2, Ywhag, Rpl15, Rock2, Nampt, Sfmbt2, Lamb1, Zfp516, Rpl41, Fgfr2, Rps15a, Asns,
Rps29, Myo10, Gm15500, Rpl39, Ctnnb1, Srebf2, St14, Rreb1, Tubb5, Gstm1, Ptp4a1, Myl12a, Kirrel1, Hk1, Ktn1, Tpm1, Igf2r, Eno1b, Nynrin, Patj, Rpl35, Cd164, Macroh2a1, Tpm4, Txn1,
Hnrnpa1, Rps16, Myh9, Loxl2, Calcoco2, Ifi30, Itgb1, Rps12-ps3, Anxa7, Phaf1, Pvr, Hsp90b1, Rack1, Msmo1, Helz, Sesn3, Rnf213, Rpl10-ps3, Rps15, Clcn3, Gm12715, Rps20, Nktr, Tnks2, Atp6ap1,
Plk2, Rpsa-ps10, Fabp3, Eps8l2, Sf3b1, Ap2b1, Rlim, Rps14, App, Renbp, Txnip, Rps2, Rpl8, Col1a1, Lrpap1, Fzd10, Rps8, Axin2, Tagln2, Hat1, Nhsl3, Flna, Tuba1a, Rps17, Cln6,
Sdc4, Tubb6, Anxa6, Tsc1, Rpl9, Slc12a7, Wwc2, Rpl18a, Myh10, Ddr1, Cd63, Mt1, Plekhh1, AC152063, Gm7536, Clcn5, Slc25a4, Rps16-ps2, Noct, Stt3b, Flnc, Brd4, Lama5, Irs2, Ccng1,
Clstn1, Pkm, Ubc, Zwint, Atxn10, Bnip3, Rpl36a, Cd24a, Plcg2, Ap3b1, Tom1, Ncoa4-ps, Akr1a1, Dsp, Pfkl, Rpl11, Jun, Amotl2, Tceal9, Flt1, Espn, Gm5869

Down-regulated or lower (498):
Resf1, Aars1, Abcc4, Abce1, Abcf1, Abcf2, Acin1, Acly, Actb, Actn4, Adam19, Adam23, Adarb2, Adgrl1, Ahctf1, Ajuba, Ak2, Akr1b1, Amd1, Ankrd11, Anp32b, Anp32e, Aqr, Arid1a, Arid5b,
Asxl1, Atf4, Atic, Atp2a2, Atp5f1a, Basp1, Baz2a, Bcat1, Bclaf1, Bend3, Birc6, Bms1, Bop1, Bptf, Btf3, Bzw2, Cacybp, Cad, Capns1, Caprin1, Cbfa2t2, Cbx1, Ccnb1, Ccnd1, Ccnd3,
Ccne1, Cct3, Cct5, Cct7, Cd59b, Cdc20, Cdc5l, Cdca7, Cdk12, Cdk2ap1, Cecr2, Celf1, Cfl1, Chchd10, Chd1, Chd4, Chd9, Cherp, Churc1, Cluh, Cmah, Cnbp, Cobl, Cops7a, Coro1c,
Cripto, Ctbp2, Ctcf, Ctnna1, Ctnnal1, Nopchap1, Ddx18, Ddx21, Ddx39b, Ddx3x, Ddx46, Ddx5, Dek, Dhx15, Dhx8, Dhx9, Diaph1, Dkc1, Dlc1, Dnajb6, Dnajc8, Dnmt3a, Dnmt3b, Dnmt3l, Dnttip2,
Dock6, Dppa2, Dppa4, Dpy30, Drosha, Epop, E2f4, E2f8, Eed, Eftud2, Ehmt2, Eif3b, Eif3c, Eif3d, Eif4a-ps4, Eif4a1, Eif4a3, Eif4ebp1, Eif4g1, Eif4g2, Eif5, Eif5a, Elac2, Enah, Enc1,
Enpp3, Epha2, Eprs1, Erf, Esrrb, Etf1, Etnk1, Etv4, Etv5, Ewsr1, Fam169a, Fat1, Fblim1, Fgf4, Fkbp4, Fkbp5, Fn1, Foxp1, Foxp4, Fth1, Ftsj3, Fubp3, Fzd5, Fzd7, G2e3,
G3bp1, G3bp2, Gab1, Gars1, Gart, Gatad2a, Gemin5, Glul, Gm10259, Atp6-ps, Zfp987, Gm13237, Zfp980, Zfp981, Gm15459, Gm17131, Gm17132, Gm21596, Gm28437, Gm42669, Gm42927, Gm45038, Gm9531, Gnl3, Gpd2,
Grb10, Gspt1, Gsta4, H2az1, Hcfc1, Hdgf, Heatr1, Hells, Hk2, Hmces, Hmga1, Hmgb1, Hnrnpab, Hnrnpc, Hnrnpd, Hnrnpf, Hnrnpk, Hnrnpl, Hnrnpu, Hsp90aa1, Hsp90ab1, Hspa4, Hspa8, Hspa9, Hspb1,
Hspd1, Hsph1, Huwe1, Igf2bp1, Ilf3, Immt, Incenp, Ipo7, Isyna1, Itpk1, Ivns1abp, Jade1, Jarid2, Jmjd1c, Kars1, Kat2a, Kat6b, Kdm1a, Kdm2b, Kdm5b, Klf2, Klf4, Klf5, Klf9, Knop1,
Kpna2, Kpnb1, L1td1, L3mbtl2, Larp1, Lars1, Lars2, Lasp1, Lef1, Lifr, Lin28a, Lmnb1, Luzp1, Lyar, Macf1, Map1b, Map4, Mapk1ip1l, Mapk6, Mat2a, Mcl1, Mcm2, Mcm3, Mcm4, Mcm5,
Mcm6, Mcm7, Mdn1, Mga, Mkrn1, Mlf2, Morf4l1, Msh2, Msh6, mt-Cytb, mt-Nd1, mt-Nd2, mt-Nd4, mt-Nd5, mt-Nd6, Mthfd2, Mybbp1a, Mybl2, Mycn, Myrf, N4bp1, Naa15, Nacc1, Nap1l1, Nars1,
Nasp, Ncapd2, Ncoa3, Ncor1, Nedd4, Nol6, Nolc1, Nono, Nop2, Nop56, Nop58, Npm1, Nr0b1, Nsd1, Nsun2, Nucks1, Nucleolin, Nudc, Nup153, Nup93, Odc1, Orc2, Otud4, Pa2g4, Pabpc1,
Parp1, Pcbp1, Pcbp2, Pcna, Pdcd11, Pdk1, Pdzd4, Pelp1, Pfn1, Pgam1, Phb2, Phc1, Pml, Polr1b, Pou5f1, Ppia, Ppid, Ppm1g, Ppp2r2d, Pprc1, Prdx1, Prkn, Prmt1, Prmt5, Prpf8,
Prrc2a, Prrc2c, Psat1, Psmc4, Psmd1, Psmd11, Psmd3, Psmd7, Psme3, Ptbp1, Pten, Ptges3, Ptma, Pum1, Pum3, Qser1, Rad21, Rad23b, Ran, Ranbp1, Rangap1, Rarg, Rbbp4, Rbm25, Rbm27,
Rbmxl1, Rbpj, Rbpms2, Rcc2, Rest, Rex2, Rif1, Rnf10, Rnf44, Rpa1, Rpl7l1, Rps4l, Rps6-ps4, Rrm2, Rrn3, Rrp1b, Rsl1d1, Ruvbl2, Sall1, Sall4, Senp3, Serbp1, Set, Setd5, Setx,
Sf1, Sf3a1, Sf3b2, Sf3b3, Sfpq, Sgk1, Shmt2, Sin3a, Sinhcaf, Slc20a1, Slc29a1, Slc2a1, Slc38a2, Slc39a14, Slc3a2, Slc7a1, Slc7a3, Slc7a5, Smarca4, Smarca5, Smarcad1, Smarcc1, Smarcd1, Smc3, Snf8,
Snrnp70, Snx5, Sod1, Sox2, Spen, Spp1, Spry4, Srm, Srpk1, Srrm1, Srrm2, Srrt, Srsf1, Srsf2, Srsf6, Ssb, Stip1, Stmn1, Strap, Sumo2, Supt16, Supt6, Syncrip, Tardbp, Tars1,
Tasor, Tcf20, Tcof1, Tdh, Tet1, Tet2, Tfdp1, Tfe3, Tjp2, Tle4, Tmem131, Tmem72, Tmsb10, Tns3, Tomm40, Tomm70a, Top2a, Trp53, Tpm3, Tpr, Trh, Trim28, Trim71, Trip12, Tuba1b,
Tubb4b, Txnrd1, U2af2, Uba2, Ubap2, Ubap2l, Ubb, Ube2d3, Ube2s, Ubqln4, Ubr4, Ubr5, Ubtf, Ung, Upp1, Urb2, Usp1, Usp28, Usp7, Usp9x, Utf1, Utp20, Utp4, Vamp3, Vars1,
Wapl, Wbp11, Wdr43, Wdr77, Wdr82, Xpo1, Xpo7, Xpot, Ybx1, Ybx3, Ywhae, Ywhaq, Zc3h18, Zdbf2, Zfp207, Zfp42, Zfp518b, Zfp532, Zfp57, Zic3, Zfp106, Zfp462, Zfp740
